LJP007 HCC515 24H-OTSSP167-3.33
Homo sapiens, Enrichr library LINCS L1000 Chem Pert

Set type: genes differentially expressed after treatment with a drug or compound
Resource: https://clue.io/

Up-regulated or higher (130):
- HLA-DQA1 (major histocompatibility complex, class II, DQ alpha 1)
- MSX1 (msh homeobox 1)
- UQCRQ (ubiquinol-cytochrome c reductase complex III subunit VII)
- ATP2C1 (ATPase secretory pathway Ca2+ transporting 1)
- DYNLT3 (dynein light chain Tctex-type 3)
- GPC4 (glypican 4)
- CLDN10 (claudin 10)
- PECAM1 (platelet and endothelial cell adhesion molecule 1)
- RHOB (ras homolog family member B)
- FGFR1 (fibroblast growth factor receptor 1)
- MDM2 (MDM2 proto-oncogene)
- CYB5A (cytochrome b5 type A)
- CPD (carboxypeptidase D)
- ENPP2 (ectonucleotide pyrophosphatase/phosphodiesterase 2)
- PNMA2 (PNMA family member 2)
- NFKBIA (NFKB inhibitor alpha)
- CHAC1 (ChaC glutathione specific gamma-glutamylcyclotransferase 1)
- CKB (creatine kinase B)
- IL1R1 (interleukin 1 receptor type 1)
- STC1 (stanniocalcin 1)
- IFITM1 (interferon induced transmembrane protein 1)
- SOX9 (SRY-box transcription factor 9)
- GPX1 (glutathione peroxidase 1)
- GUSBP3 (GUSB pseudogene 3)
- SPOCK1 (SPARC (osteonectin), cwcv and kazal like domains proteoglycan 1)
- GAA (alpha glucosidase)
- LOC100170939
- VEGFA (vascular endothelial growth factor A)
- CHI3L1 (chitinase 3 like 1)
- ADH1B (alcohol dehydrogenase 1B (class I), beta polypeptide)
- LAMP2 (lysosome associated membrane protein 2)
- TM7SF2 (transmembrane 7 superfamily member 2)
- ASRGL1 (asparaginase and isoaspartyl peptidase 1)
- CXCL9 (C-X-C motif chemokine ligand 9)
- STAT1 (signal transducer and activator of transcription 1)
- SHANK2 (SH3 and multiple ankyrin repeat domains 2)
- FRS2 (fibroblast growth factor receptor substrate 2)
- TSPAN7 (tetraspanin 7)
- GPC3 (glypican 3)
- ACKR3 (atypical chemokine receptor 3)
- SEL1L3 (SEL1L family member 3)
- MEG3 (maternally expressed 3)
- SLC35E3 (solute carrier family 35 member E3)
- COL15A1 (collagen type XV alpha 1 chain)
- EPHX1 (epoxide hydrolase 1)
- SNHG32 (small nucleolar RNA host gene 32)
- GUCY1B1 (guanylate cyclase 1 soluble subunit beta 1)
- AOC3 (amine oxidase copper containing 3)
- LAPTM4B (lysosomal protein transmembrane 4 beta)
- LCN2 (lipocalin 2)
- ASPN (asporin)
- BBLN (bublin coiled coil protein)
- SERPING1 (serpin family G member 1)
- COL2A1 (collagen type II alpha 1 chain)
- LAMP3 (lysosome associated membrane protein 3)
- GUCY1A1 (guanylate cyclase 1 soluble subunit alpha 1)
- ASAH1 (N-acylsphingosine amidohydrolase 1)
- TPP1 (tripeptidyl peptidase 1)
- SCD5 (stearoyl-CoA desaturase 5)
- AMFR (autocrine motility factor receptor)
- AK4 (adenylate kinase 4)
- MXRA7 (matrix remodeling associated 7)
- CKLF (chemokine like factor)
- MMP3 (matrix metallopeptidase 3)
- SH2D1A (SH2 domain containing 1A)
- TIMP3 (TIMP metallopeptidase inhibitor 3)
- MYCN (MYCN proto-oncogene, bHLH transcription factor)
- G0S2 (G0/G1 switch 2)
- RRAGD (Ras related GTP binding D)
- ISG15 (ISG15 ubiquitin like modifier)
- BAX (BCL2 associated X, apoptosis regulator)
- ANGPTL2 (angiopoietin like 2)
- H4C8 (H4 clustered histone 8)
- TNFAIP6 (TNF alpha induced protein 6)
- F12 (coagulation factor XII)
- IDS (iduronate 2-sulfatase)
- CHRDL1 (chordin like 1)
- DDX17 (DEAD-box helicase 17)
- RHOBTB3 (Rho related BTB domain containing 3)
- SCG2 (secretogranin II)
- SERPINA1 (serpin family A member 1)
- KIAA0485
- CLU (clusterin)
- CRISP3 (cysteine rich secretory protein 3)
- PDZK1IP1 (PDZK1 interacting protein 1)
- ATXN1 (ataxin 1)
- SMA4
- TRA2A (transformer 2 alpha homolog)
- GPX4 (glutathione peroxidase 4)
- AGT (angiotensinogen)
- IGFBP2 (insulin like growth factor binding protein 2)
- MAN2B1 (mannosidase alpha class 2B member 1)
- GDE1 (glycerophosphodiester phosphodiesterase 1)
- ENPEP (glutamyl aminopeptidase)
- CADM1 (cell adhesion molecule 1)
- ADGRF5 (adhesion G protein-coupled receptor F5)
- CRIP1 (cysteine rich protein 1)
- COL1A1 (collagen type I alpha 1 chain)
- CFB (complement factor B)
- GRIA2 (glutamate ionotropic receptor AMPA type subunit 2)
- CXCL2 (C-X-C motif chemokine ligand 2)
- LOX (lysyl oxidase)
- AHCY (adenosylhomocysteinase)
- CYBA (cytochrome b-245 alpha chain)
- IFI6 (interferon alpha inducible protein 6)
- SSR3 (signal sequence receptor subunit 3)
- AAMDC (adipogenesis associated Mth938 domain containing)
- TCTA (T cell leukemia translocation altered)
- EEF1A2 (eukaryotic translation elongation factor 1 alpha 2)
- FXYD2 (FXYD domain containing ion transport regulator 2)
- CLNS1A (chloride nucleotide-sensitive channel 1A)
- ALOX5 (arachidonate 5-lipoxygenase)
- TMSB15A (thymosin beta 15A)
- TCTN1 (tectonic family member 1)
- ADIPOQ (adiponectin, C1Q and collagen domain containing)
- C1QTNF3 (C1q and TNF related 3)
- SLC11A2 (solute carrier family 11 member 2)
- LOC100272216
- GPX3 (glutathione peroxidase 3)
- ATP5F1E (ATP synthase F1 subunit epsilon)
- CTSD (cathepsin D)
- GATAD1 (GATA zinc finger domain containing 1)
- PSENEN (presenilin enhancer, gamma-secretase subunit)
- WIF1 (Wnt inhibitory factor 1)
- POLR2L (RNA polymerase II, I and III subunit L)
- EIF2S3 (eukaryotic translation initiation factor 2 subunit gamma)
- WSB1 (WD repeat and SOCS box containing 1)
- FRZB (frizzled related protein)
- FMO2 (flavin containing dimethylaniline monoxygenase 2)
- CDKN1C (cyclin dependent kinase inhibitor 1C)

Down-regulated or lower (99):
ADH5, AKR1B10, ALOX15B, ATP1B1, BASP1, CACYBP, CCL2, CCNB2, CD74, CDC123, CDC20, CDC42EP3, CDC42EP4, CEMIP2, CENPF, CLTC, COPB1, CPS1, CRYBG1, CSRP1, DDX39A, DIPK1A, DLD, DNAJA1, EIF4G1,
FCGBP, G3BP1, G3BP2, GABRP, GAS1, H2AZ1, HEATR1, HLA-DPA1, HLA-DRA, HMGB2, HSPA8, IDI1, IER2, IFI16, IGF2BP3, IGL, IVNS1ABP, JADE2, JCHAIN, KCTD12, KIF14, KLF4, KLK5, KPNA2, KRT14,
KRT15, KRT17, KRT5, KRT6B, KRT81, KYNU, LY6D, MARCKS, MCL1, ME2, MSLN, NR1H2, NTRK2, OPN3, PACSIN3, PCLAF, PCNA, PDE4B, PIK3R1, PMP22, PNP, PPP3CA, PSMG1, PUF60, RGS2,
RNMT, S100A2, SFN, SFPQ, SFRP1, SLC38A2, SOX4, SRSF1, SYNCRIP, TDP2, TFAP2C, TOB1, TOP2A, TRAPPC3, TRIM29, TXLNA, TXNRD1, UGT2B17, VCAN, VGLL4, VPS28, XPO1, YME1L1, ZC3H4
